Organism: Homo sapiens
Source: Enrichr library LINCS L1000 Chem Pert
Set type: genes differentially expressed after treatment with a drug or compound
Resource: https://clue.io/

Up-regulated or higher (107):
- AASS (aminoadipate-semialdehyde synthase)
- ADRA1A (adrenoceptor alpha 1A)
- AKAP13 (A-kinase anchoring protein 13)
- ALDOB (aldolase, fructose-bisphosphate B)
- ANKRD10 (ankyrin repeat domain 10)
- BAHCC1 (BAH domain and coiled-coil containing 1)
- BAZ2A (bromodomain adjacent to zinc finger domain 2A)
- BEX4 (brain expressed X-linked 4)
- CCKAR (cholecystokinin A receptor)
- CD84 (CD84 molecule)
- CDHR1 (cadherin related family member 1)
- CENPC (centromere protein C)
- CEP68 (centrosomal protein 68)
- CEP97 (centrosomal protein 97)
- CHD5 (chromodomain helicase DNA binding protein 5)
- CLIP1 (CAP-Gly domain containing linker protein 1)
- CLU (clusterin)
- CMAS (cytidine monophosphate N-acetylneuraminic acid synthetase)
- COCH (cochlin)
- CPNE6 (copine 6)
- CPOX (coproporphyrinogen oxidase)
- CRBN (cereblon)
- CREB1 (cAMP responsive element binding protein 1)
- CROCCP3 (CROCC pseudogene 3)
- CRY2 (cryptochrome circadian regulator 2)
- CTDP1 (CTD phosphatase 1)
- CTDSP1 (CTD small phosphatase 1)
- CYP39A1 (cytochrome P450 family 39 subfamily A member 1)
- DDX31 (DEAD-box helicase 31)
- DENND2D (DENN domain containing 2D)
- DICER1 (dicer 1, ribonuclease III)
- DMAC2 (distal membrane arm assembly component 2)
- DMPK (DM1 protein kinase)
- DVL1 (dishevelled segment polarity protein 1)
- EDA (ectodysplasin A)
- ENDOU (endonuclease, poly(U) specific)
- ENSA (endosulfine alpha)
- EP300 (EP300 lysine acetyltransferase)
- ERGIC3 (ERGIC and golgi 3)
- ERLIN1 (ER lipid raft associated 1)
- FABP5 (fatty acid binding protein 5)
- FOXC2 (forkhead box C2)
- GNAQ (G protein subunit alpha q)
- GNG5 (G protein subunit gamma 5)
- GPC1 (glypican 1)
- HHLA1 (HHLA1 neighbor of OC90)
- HMOX1 (heme oxygenase 1)
- HSP90B1 (heat shock protein 90 beta family member 1)
- IL16 (interleukin 16)
- INF2 (inverted formin 2)
- INHBE (inhibin subunit beta E)
- ITGB3 (integrin subunit beta 3)
- ITIH4 (inter-alpha-trypsin inhibitor heavy chain 4)
- JMJD7 (jumonji domain containing 7)
- KAT8 (lysine acetyltransferase 8)
- KCNK15 (potassium two pore domain channel subfamily K member 15)
- KDM4A (lysine demethylase 4A)
- KERA (keratocan)
- KRT4 (keratin 4)
- L1CAM (L1 cell adhesion molecule)
- LYST (lysosomal trafficking regulator)
- MAPRE3 (microtubule associated protein RP/EB family member 3)
- MIA2 (MIA SH3 domain ER export factor 2)
- MTA1 (metastasis associated 1)
- NAP1L1 (nucleosome assembly protein 1 like 1)
- NPAT (nuclear protein, coactivator of histone transcription)
- NPHS1 (NPHS1 adhesion molecule, nephrin)
- NR3C1 (nuclear receptor subfamily 3 group C member 1)
- NRF1 (nuclear respiratory factor 1)
- OAT (ornithine aminotransferase)
- OR3A3 (olfactory receptor family 3 subfamily A member 3)
- PDIA3 (protein disulfide isomerase family A member 3)
- PDLIM4 (PDZ and LIM domain 4)
- PHGDH (phosphoglycerate dehydrogenase)
- PIP (prolactin induced protein)
- PITPNM1 (phosphatidylinositol transfer protein membrane associated 1)
- PPCDC (phosphopantothenoylcysteine decarboxylase)
- PPP2R5B (protein phosphatase 2 regulatory subunit B'beta)
- PPP2R5C (protein phosphatase 2 regulatory subunit B'gamma)
- PRLR (prolactin receptor)
- PRR5 (proline rich 5)
- PRUNE1 (prune exopolyphosphatase 1)
- PTK2B (protein tyrosine kinase 2 beta)
- PTMA (prothymosin alpha)
- RAB11FIP2 (RAB11 family interacting protein 2)
- RBM34 (RNA binding motif protein 34)
- RBM42 (RNA binding motif protein 42)
- RGS9 (regulator of G protein signaling 9)
- SIGLEC8 (sialic acid binding Ig like lectin 8)
- SLC27A3 (solute carrier family 27 member 3)
- SLC30A3 (solute carrier family 30 member 3)
- SPICE1 (spindle and centriole associated protein 1)
- SYNGR3 (synaptogyrin 3)
- SYNRG (synergin gamma)
- TAF4 (TATA-box binding protein associated factor 4)
- TBPL1 (TATA-box binding protein like 1)
- TEX10 (testis expressed 10)
- TMCC1 (transmembrane and coiled-coil domain family 1)
- TNK2 (tyrosine kinase non receptor 2)
- TRAM2 (translocation associated membrane protein 2)
- TRPM3 (transient receptor potential cation channel subfamily M member 3)
- UBR7 (ubiquitin protein ligase E3 component n-recognin 7)
- ULK2 (unc-51 like autophagy activating kinase 2)
- UTP25 (UTP25 small subunit processome component)
- WASHC3 (WASH complex subunit 3)
- ZNF10 (zinc finger protein 10)
- ZXDB (zinc finger X-linked duplicated B)

Down-regulated or lower (52):
- ACOT7 (acyl-CoA thioesterase 7)
- ADD3 (adducin 3)
- AGA (aspartylglucosaminidase)
- APLNR (apelin receptor)
- ASMT (acetylserotonin O-methyltransferase)
- ATP2A3 (ATPase sarcoplasmic/endoplasmic reticulum Ca2+ transporting 3)
- ATP6V0A1 (ATPase H+ transporting V0 subunit a1)
- B4GALT1 (beta-1,4-galactosyltransferase 1)
- BAIAP2 (BAR/IMD domain containing adaptor protein 2)
- BCAN (brevican)
- BCAT1 (branched chain amino acid transaminase 1)
- BMP7 (bone morphogenetic protein 7)
- CACNB1 (calcium voltage-gated channel auxiliary subunit beta 1)
- CAPRIN2 (caprin family member 2)
- CARMIL1 (capping protein regulator and myosin 1 linker 1)
- CCL18 (C-C motif chemokine ligand 18)
- CIB2 (calcium and integrin binding family member 2)
- COL8A1 (collagen type VIII alpha 1 chain)
- COPB2 (coat protein complex I subunit beta 2)
- CTNNA1 (catenin alpha 1)
- CYLD (CYLD lysine 63 deubiquitinase)
- DAXX (death domain associated protein)
- DHRS12 (dehydrogenase/reductase 12)
- DHRS2 (dehydrogenase/reductase 2)
- DPT (dermatopontin)
- DYRK1A (dual specificity tyrosine phosphorylation regulated kinase 1A)
- ELK1 (ETS transcription factor ELK1)
- EPOR (erythropoietin receptor)
- F3 (coagulation factor III, tissue factor)
- FAM120A (family with sequence similarity 120 member A)
- FLT1 (fms related receptor tyrosine kinase 1)
- GABRR2 (gamma-aminobutyric acid type A receptor subunit rho2)
- GATA3 (GATA binding protein 3)
- GPATCH8 (G-patch domain containing 8)
- HCG4 (HLA complex group 4)
- HNRNPH2 (heterogeneous nuclear ribonucleoprotein H2)
- HOXA5 (homeobox A5)
- INPP1 (inositol polyphosphate-1-phosphatase)
- KLF3-AS1 (KLF3 antisense RNA 1)
- LRRC15 (leucine rich repeat containing 15)
- LSR (lipolysis stimulated lipoprotein receptor)
- MYDGF (myeloid derived growth factor)
- PPIG (peptidylprolyl isomerase G)
- PTGS1 (prostaglandin-endoperoxide synthase 1)
- PVRIG (PVR related immunoglobulin domain containing)
- RPP38 (ribonuclease P/MRP subunit p38)
- STAT5B (signal transducer and activator of transcription 5B)
- TNFRSF25 (TNF receptor superfamily member 25)
- XPO7 (exportin 7)
- ZNF821 (zinc finger protein 821)
- ZNF862 (zinc finger protein 862)
- ZNF91 (zinc finger protein 91)

Gene set: CPC006 H1299 6H-isoliquiritigenin-10.0
